CPC006 NCIH508 6H-BRD-K12184916-0.63
Homo sapiens, Enrichr library LINCS L1000 Chem Pert

Set type: genes differentially expressed after treatment with a drug or compound
Resource: https://clue.io/

Up-regulated or higher (91):
ADAP2 ADCK2 AGRN AK2 AMFR ANKRA2 APEH APRT ART3 ASAH1 ASAP2 ATF2 ATG3 ATP6V1E1 ATXN2L BMP8A BPESC1 C1orf116 CA4 CAPN1 CAPN9 CARHSP1 CARMIL1 CBLB CCKBR
CCND2 CCSER2 CEBPD CEP104 CLN8 CLTB COL4A3 DECR2 DKFZP434A062 DR1 DYNC1LI2 DYRK2 ELF5 FASTKD1 FGA FGL2 FOSL1 GNAI2 GNL3L GREM1 H2AX HDAC6 HNRNPM IDUA IGHM
IMPG1 IRS4 ITGA5 ITGB2 ITIH4 KDM4A KIF22 L1CAM LOX MACROH2A1 MAP2K2 MAT2A MEIS3P1 MELK MT1G MTMR7 NBR1 NCR3 NEUROG3 NR4A1 ODR4 OTOF PRG4 PSMA7 SEC23A
SEC63 SHTN1 SLC4A4 TSR3 XYLB ZNF821 ZNF83 ZNF839 ZNF862 ZNF91 ZP2 ZRSR2 ZSCAN12 ZSCAN16 ZYX ZZEF1

Down-regulated or lower (155):
AKAP17A MAPKAPK5 PAK6 CRYGC AASS BRINP3 MRPS16 CCDC25 RXYLT1 NFE2L2 COL4A1 CCL5 C6orf47 COG7 CBFA2T2 EED BTBD3 CDH6 ALOX5AP FAM193B PGRMC1 INPP1 NAXD BSPRY OPLAH
RBM15B GABRQ PLXND1 PMS2P3 PIN1 CNGB3 HDC CREB3L1 EXOC6B CRYGB RAB11FIP2 AGPAT1 ALMS1 ANXA11 CHEK1 PLA2G4A CDKN2AIP CCT3 RASGRF1 ZSWIM1 ALOX15 ADRB3 BMP7 FUT9 MNAT1
USP1 COASY ABCC8 IFNA2 CHI3L1 AFG3L2 CDKN2A WNT6 IGF1R HMBS ATP2B2 ABR FOS NIPSNAP2 KHDC4 ACAT2 ADRB2 KIR3DL1 MAPKAPK2 ITGA8 AGRN CCDC81 ACTN4 ARHGAP11A LAMA3
NPRL2 KAZALD1 DDB2 FKBP15 DCAF8 EP400 PRKACA XPNPEP2 IL15 CREBZF HMGCR GFI1B ABCG1 GFER ABCC6 ZNF586 ARID4B CA12 NOTCH1 ACAT1 DBP TXNL4B DUSP4 ETF1 ITCH
CDK19 DLEC1 CGGBP1 CASP3 LAMB1 CRYGA KRT5 ADM ADAM5 EHMT1 APOOL GRM2 COBLL1 SLC25A14 CPNE3 AKAP7 CUL1 CYB5B PKLR TSPAN6 LHCGR BCLAF1 ETS2 CXCR3 E2F2
DUSP3 CMPK1 AGPAT5 CASP2 C2CD2 ANPEP RALA DDO ESR1 HLA-DRA GDF10 CASKIN2 LSR BACE2 BZW1 DSG2 TMCO1 SLC35F6 COPS8 CNIH4 COL8A2 RAI14 DDT IGFBP3 GNAS
TPD52L2 TMEM109 GPX3 GYPA CCHCR1
